Organism: Homo sapiens
Source: Enrichr library SysMyo Muscle Gene Sets
Set type: genes differentially expressed in disease samples or models against controls
Resource: http://sys-myo.rhcloud.com/

Up-regulated or higher (300):
MMP2, ACSS2, LMCD1, COMMD6, FSTL1, ADAMTS5, ADH1A, SNHG6, CTSL, LAPTM4A, 4931406C07RIK, ADAMTSL4, PSMD10, P4HA2, ID2, P2RX4, SASH1, GPX8, PDK1, LPL, GAS6, CAR9, IFT25, SUGT1, WASHC3,
TIMM8B, MGST1, KREMEN1, ACAD11, NDUFS4, LGALS9, EVI2A, CBR2, SLIRP, UGP2, ANGPT4, SEC22B, COPZ2, RABGGTB, AOC3, SLIT2, DNASE1L1, GTF2B, SAR1B, CAR13, PTN, PARM1, TUSC3, CLYBL, GPX3,
C1QTNF6, ANKRD44, CORO6, HMGCS1, 0610009D07RIK, ETFRF1, CAT, PLIN4, ANGPTL2, SDC3, RNASE4, SERPINB9, ALDH3A1, PAIP2, MATN2, ITGA5, ID1, B2M, IGF1, SLC1A6, DBP, CTLA2A, ISLR, SERPINB1A, UBA5,
CIB2, CXCL1, SCPEP1, PIGP, SLC66A3, PLPP3, IGFBP7, BOC, ANPEP, IFT20, 1110058L19RIK, OST4, CCNG1, NEAT1, GNG11, INSIG2, 2610528A11RIK, ID3, PROS1, APPL2, SPTSSA, ENO2, SNAI2, BLOC1S1, IGDCC4,
DCXR, MXRA8, CDH11, GALK2, SLC1A3, TRAPPC6A, FKBP7, PPP3CA, IKBIP, AEBP1, NAALAD2, TIAM2, RCN3, CES2G, THBS1, ECHS1, VPS29, GALNT11, OMD, MPV17, TBCE, 1110032A03RIK, HSBP1, LDHB, SMPDL3A,
GSTM5, MTX2, S100A1, RGS2, SYNPO2, TMEFF2, PEX7, COL6A2, DPYSL3, DKK3, SRP19, SCARA3, TRIL, DHRS3, SLC24A3, PLAT, RAB13, MED31, RASSF2, CCN2, ATP6V1D, MED21, GP1BB, 0610009B22RIK, RBP1,
CETN2, VPS26A, BMP4, SNX4, TGFB3, CALML4, GRB14, CAPN6, LOX, F3, COL6A1, CAMP, TCEAL9, LY6S, CFAP36, HOXA10, TMEM45A, COL1A2, PRELP, GSTT1, COXFA4, PRNP, EMB, GLRX, MCEE,
NR1I4, CPQ, LAMP2, TMED2, NREP, CCN3, PLGRKT, SMAD6, JTB, RASSF5, HACD4, DDIT3, LXN, ZFP944, FAM43A, SELENOM, TLR2, BC023829, CROT, C1QTNF3, CCDC90B, PON3, EPHX1, MGST2, MMP23,
EID1, ARSA, FBLN5, CD302, EHD3, PHYH, PITX2, ADAMTS1, FAM3C, CXCL5, SERPINE2, ERO1A, MRPL33, BICC1, TIFA, SARAF, FST, UBE2B, IFI202B, NDUFS5, SFRP2, ACYP1, PDE4B, COL3A1, SNRNP27,
SELENOP, B230118H07RIK, THBD, IGFBP3, TCN2, PLXND1, FNDC1, CST3, CXCL12, CLMP, OGN, UBE2T, PDLIM3, RHOJ, NID2, IGF2R, CA3, PALLD, SEC11C, RFC4, H19, GGH, COPB1, CREG1, C1RA,
P4HA1, PRRX1, ST3GAL5, ACYP2, ACOT13, SMOC2, ALDOC, RGS4, COL5A2, H2-DMA, KCNMB4, GSTM1, VDR, LFNG, SELENOS, ALDH6A1, FAM114A1, ZHX1, SESN1, CYB5A, OSTC, SLC25A17, OLFML3, FMO1, THBS2,
COL12A1, SULF2, FAM162A, LGALS3BP, ZIC1, PLPP1, HOXC13, FMOD, EMC2, CD24, CD34, ORC6, PTS, SOD3, TRIM35, PTPRM, ANAPC13, LONP2, DPP7, ITFG1, SGCB, RND3, WLS, FBLN7, ITM2B

Gene set: MGS213 C2c12 myoblast p68p72 knockdown v control GSE5305
Study: GSE5305
